# CPC006 A673 6H-pp-30-11.1

Organism: Homo sapiens
Source: Enrichr library LINCS L1000 Chem Pert
Set type: genes differentially expressed after treatment with a drug or compound
Resource: https://clue.io/

Up-regulated or higher (90):
APLNR, BAX, SNX6, NAV2, CLDN18, APOE, PRKAR1B, AKAP13, ZNF821, ATXN10, RAB11B, ADCYAP1, CLEC11A, CELF2, AOX1, ARFGAP1, CD164, PPP2R5D, GPC4, ABI2, HLF, P2RY2, COMT, GPER1, PLS1,
GZMK, ARTN, DPM2, ACSF2, SYTL2, DPM3, ALDH4A1, MTF2, CRYGC, MTCL1, DENR, ITIH3, HLTF, BTBD7, ERG, IL16, PPP6R1, DBP, P2RY14, CEP85, AP3S2, PRKAR1A, HCN2, CLN5, FGFR4,
ATF5, CCDC15, CEBPD, CAPN9, ANGEL2, HNRNPH2, AURKA, ANK2, ETHE1, BCL6, DTX2, GPRASP3, COLGALT2, ABCB6, HNF4A, AK2, FEZ2, HEBP1, IFT122, COQ8A, AIF1, BBIP1, ADIPOR2, CAV2, NR1H2,
PACSIN3, ASB4, CFH, CRYZ, GYS1, AP2S1, VAMP1, LEPR, APEH, ECE2, P2RY13, CCDC144A, MOG, CASP10, BNC2

Down-regulated or lower (40):
- ABHD2 (abhydrolase domain containing 2, acylglycerol lipase)
- ADRB3 (adrenoceptor beta 3)
- AIF1 (allograft inflammatory factor 1)
- AIP (AHR interacting HSP90 co-chaperone)
- ANO10 (anoctamin 10)
- BMP4 (bone morphogenetic protein 4)
- CALML5 (calmodulin like 5)
- CEP104 (centrosomal protein 104)
- CTBP2 (C-terminal binding protein 2)
- CYP2A7P1 (cytochrome P450 family 2 subfamily A member 7 pseudogene 1)
- DGKG (diacylglycerol kinase gamma)
- DICER1 (dicer 1, ribonuclease III)
- DND1 (DND microRNA-mediated repression inhibitor 1)
- DPP6 (dipeptidyl peptidase like 6)
- DRC4 (dynein regulatory complex subunit 4)
- DYNC1LI2 (dynein cytoplasmic 1 light intermediate chain 2)
- FAM120A (family with sequence similarity 120 member A)
- GUF1 (GTP binding elongation factor GUF1)
- HAVCR1 (hepatitis A virus cellular receptor 1)
- HNRNPL (heterogeneous nuclear ribonucleoprotein L)
- HS3ST1 (heparan sulfate-glucosamine 3-sulfotransferase 1)
- HSP90AB1 (heat shock protein 90 alpha family class B member 1)
- HSPH1 (heat shock protein family H (Hsp110) member 1)
- IGFBP1 (insulin like growth factor binding protein 1)
- IGHM (immunoglobulin heavy constant mu)
- KCNJ12 (potassium inwardly rectifying channel subfamily J member 12)
- KLHL35 (kelch like family member 35)
- LPGAT1 (lysophosphatidylglycerol acyltransferase 1)
- MRPL19 (mitochondrial ribosomal protein L19)
- NPC1 (NPC intracellular cholesterol transporter 1)
- NQO2 (N-ribosyldihydronicotinamide:quinone dehydrogenase 2)
- RFX1 (regulatory factor X1)
- SESN1 (sestrin 1)
- SLC27A3 (solute carrier family 27 member 3)
- TALDO1 (transaldolase 1)
- TANC2 (tetratricopeptide repeat, ankyrin repeat and coiled-coil containing 2)
- TBC1D1 (TBC1 domain family member 1)
- TOX4 (TOX high mobility group box family member 4)
- XPO7 (exportin 7)
- ZWINT (ZW10 interacting kinetochore protein)
